Organism: Homo sapiens
Source: Harmonizome dataset CM4AI KOLF21J CRISPRi Gene Perturbation Atlas
Set type: gene perturbation
Association: gene-gene perturbation associations by differential expression of gene A following perturbation of gene B
Measurement: gene expression by RNA-seq

Increased expression (230):
CELA3A, IL18R1, C11orf96, C7orf57, KIF4B, FOSB, SMIM22, NEU4, RORC, MAMLD1, OR3A1, ASB12, OR2B6, SLC26A4, PAPOLB, FMOD, GNA15, DEPP1, ANKRD30B, ITGB3, NELL1, CCDC83, MNX1, LYNX1, SCNN1G,
KIF19, PTPRH, ZNF648, LCN15, FOXR1, PGBDF, MMP10, TRAF3IP3, ARSF, WFDC11, TECTB, PODN, SOST, ADTRP, CHRNB3, CPLX3, RNF133, NPIPA8, TRIM42, NLRP9, WFDC13, MS4A14, PTGER1, TNFRSF9, HAS1,
UNC45B, MTTP, GLUD2, SPMAP1, C9orf43, PROX2, CYLC2, ASB4, CFC1, CNGA3, LRRC71, MYH8, DNAAF1, ADGRG7, RAG1, OR1R1, H4C15, H4C14, OR52P1, H2BW1, GARIN1A, DDC, GBP4, STARD6, SAMD11,
OR10K1, KLHL35, CCDC116, COX4I2, SLC6A18, SLC6A3, FAM167A, ZNF503, FABP1, P2RY6, FPR1, RGS9BP, EXOC3L1, INSRR, IL5, UROC1, SLC22A25, CATSPER1, DAO, ISM2, ZFP57, MUC13, HAND2, PSG8, DUOX2,
NOX1, GLOD5, CLEC18C, KCNK4, TRHR, CAPSL, KRT32, MAGEA2B, TFAP2B, CMTM2, RAB40AL, LAMB4, TSPAN32, NR5A1, TTC22, KLF4, ISLR, PCDH12, C2CD4A, ENTPD8, ODF1, EMP1, SLC22A24, ZNF596, CPA3,
SLC6A17, GOLGA6A, CWH43, TG, NTN5, TBC1D10C, SLC7A9, SFTA2, EVI2A, PTGDR, RNF224, FGF10, CLCA2, TGM7, TRPM8, PTCRA, SIDT1, MAGEA12, FCAR, CRTAM, PTPN7, A1CF, CHST5, TTC36, MT1M,
PXT1, ZPLD1, NUTM2D, NUTM2A, ZMYND15, PDK4, BPIFC, CARNS1, CCDC170, RHAG, SLITRK6, FUT3, SNRNP25, LSS, TMEM17, MAPK8IP2, GRAMD1C, CHST9, ARPP19, MARS2, NPIPB2, TNRC6C, PERP, BRME1, MYO9B,
CFAP74, FAM110D, CCNI2, ITK, CALM3, CTDP1, SCARB2, MAPK13, WNT9A, GVQW3, MAPRE2, HS2ST1, MMD2, CDK18, NUCLEOLIN, CFAP100, AANAT, PDE1C, SLC16A10, KRIT1, YTHDC2, WNK4, METTL22, PRICKLE2, OLA1,
PFAS, PLPPR1, DPP4, OAT, DFFB, FMN1, GOLM2, NRG3, WDR88, CCND2, ZNF260, SPART, CDCA7, TIMP2, CLC, LCN2, CDC50A, MARK2, SNX30, LAMTOR4, STRADA, NOMO1, TMEM242, DHRS3, EEF1AKMT1,
ACO2, TNKS, C1orf216, TCP10L, DNAJC1

Decreased expression (118):
- BTN3A1 (butyrophilin subfamily 3 member A1)
- SPMIP6 (sperm microtubule inner protein 6)
- FRAT1 (FRAT regulator of Wnt signaling pathway 1)
- C20orf203 (chromosome 20 open reading frame 203)
- ICAM3 (intercellular adhesion molecule 3)
- MANEA (mannosidase endo-alpha)
- FBXL14 (F-box and leucine rich repeat protein 14)
- DHDH (dihydrodiol dehydrogenase)
- LTB4R (leukotriene B4 receptor)
- EBF2 (EBF transcription factor 2)
- ASPA (aspartoacylase)
- ERICH6 (glutamate rich 6)
- PROB1 (proline rich basic protein 1)
- RSPH10B2 (radial spoke head 10 homolog B2)
- UCP1 (uncoupling protein 1)
- SLC5A11 (solute carrier family 5 member 11)
- SHISA7 (shisa family member 7)
- GGN (gametogenetin)
- C17orf78 (chromosome 17 open reading frame 78)
- ASCL2 (achaete-scute family bHLH transcription factor 2)
- LOXL4 (lysyl oxidase like 4)
- ICAM4 (intercellular adhesion molecule 4 (Landsteiner-Wiener blood group))
- HIGD1C (HIG1 hypoxia inducible domain family member 1C)
- CARD9 (caspase recruitment domain family member 9)
- KISS1R (KISS1 receptor)
- GLRA3 (glycine receptor alpha 3)
- S100A14 (S100 calcium binding protein A14)
- PIH1D2 (PIH1 domain containing 2)
- CSGALNACT1 (chondroitin sulfate N-acetylgalactosaminyltransferase 1)
- C2orf72 (chromosome 2 open reading frame 72)
- ARHGAP40 (Rho GTPase activating protein 40)
- IGF1 (insulin like growth factor 1)
- CLIP4 (CAP-Gly domain containing linker protein family member 4)
- APOBEC3H (apolipoprotein B mRNA editing enzyme catalytic subunit 3H)
- OAZ3 (ornithine decarboxylase antizyme 3)
- MISP3 (MISP family member 3)
- OR2A42 (olfactory receptor family 2 subfamily A member 42)
- EPPIN (epididymal peptidase inhibitor)
- TIGD3 (tigger transposable element derived 3)
- GUCY1A1 (guanylate cyclase 1 soluble subunit alpha 1)
- ZAR1L (zygote arrest 1 like)
- FMO1 (flavin containing dimethylaniline monoxygenase 1)
- ACACB (acetyl-CoA carboxylase beta)
- ALKBH6 (alkB homolog 6, nucleotide demethylase)
- EPDR1 (ependymin related 1)
- WDR19 (WD repeat domain 19)
- NINJ1 (ninjurin 1)
- PSMB9 (proteasome 20S subunit beta 9)
- CDC25A (cell division cycle 25A)
- PID1 (phosphotyrosine interaction domain containing 1)
- CCDC88A (coiled-coil and HOOK domain protein 88A)
- OGA (O-GlcNAcase)
- SUOX (sulfite oxidase)
- DEF8 (differentially expressed in FDCP 8 homolog)
- KIF20A (kinesin family member 20A)
- PDGFD (platelet derived growth factor D)
- ACY1 (aminoacylase 1)
- TLL1 (tolloid like 1)
- LIMD2 (LIM domain containing 2)
- COPS2 (COP9 signalosome subunit 2)
- CDHR3 (cadherin related family member 3)
- BUB1B (BUB1 mitotic checkpoint serine/threonine kinase B)
- BTBD7 (BTB domain containing 7)
- COX14 (cytochrome c oxidase assembly factor COX14)
- SELENOK (selenoprotein K)
- PPIC (peptidylprolyl isomerase C)
- IFI16 (interferon gamma inducible protein 16)
- KLF5 (KLF transcription factor 5)
- FAM209B (family with sequence similarity 209 member B)
- FGF23 (fibroblast growth factor 23)
- B3GNT9 (UDP-GlcNAc:betaGal beta-1,3-N-acetylglucosaminyltransferase 9)
- TTC29 (tetratricopeptide repeat domain 29)
- ELN (elastin)
- BRK1 (BRICK1 subunit of SCAR/WAVE actin nucleating complex)
- SLC47A1 (solute carrier family 47 member 1)
- COMMD6 (COMM domain containing 6)
- LYPD6 (LY6/PLAUR domain containing 6)
- THSD4 (thrombospondin type 1 domain containing 4)
- GGNBP2 (gametogenetin binding protein 2)
- GPR18 (G protein-coupled receptor 18)
- AEBP1 (AE binding protein 1)
- GPRASP1 (G protein-coupled receptor associated sorting protein 1)
- UPP2 (uridine phosphorylase 2)
- PITPNA (phosphatidylinositol transfer protein alpha)
- TSSC4 (tumor suppressing subtransferable candidate 4)
- LIMD1 (LIM domain containing 1)
- VRK1 (VRK serine/threonine kinase 1)
- CSK (C-terminal Src kinase)
- BCLAF3 (BCLAF1 and THRAP3 family member 3)
- SMC4 (structural maintenance of chromosomes 4)
- MSL3 (MSL complex subunit 3)
- BATF3 (basic leucine zipper ATF-like transcription factor 3)
- TMEM253 (transmembrane protein 253)
- IFIH1 (interferon induced with helicase C domain 1)
- NDUFA9 (NADH:ubiquinone oxidoreductase subunit A9)
- LARP6 (La ribonucleoprotein 6, translational regulator)
- GABBR1 (gamma-aminobutyric acid type B receptor subunit 1)
- VPS33A (VPS33A core subunit of CORVET and HOPS complexes)
- AS3MT (arsenite methyltransferase)
- SLC38A4 (solute carrier family 38 member 4)
- CRKL (CRK like proto-oncogene, adaptor protein)
- FUT8 (fucosyltransferase 8)
- PPCDC (phosphopantothenoylcysteine decarboxylase)
- ZNF555 (zinc finger protein 555)
- TRAK2 (trafficking kinesin protein 2)
- SLC4A3 (solute carrier family 4 member 3)
- PPP2R3C (protein phosphatase 2 regulatory subunit B''gamma)
- GABRE (gamma-aminobutyric acid type A receptor subunit epsilon)
- SUMO1 (small ubiquitin like modifier 1)
- SNUPN (snurportin 1)
- VAMP8 (vesicle associated membrane protein 8)
- VSIG10L (V-set and immunoglobulin domain containing 10 like)
- ANAPC13 (anaphase promoting complex subunit 13)
- MAP2K5 (mitogen-activated protein kinase kinase 5)
- BKGD (beta-keto-L-gulonate decarboxylase)
- GPR37 (G protein-coupled receptor 37)
- ZSCAN1 (zinc finger and SCAN domain containing 1)
- ITGB1BP1 (integrin subunit beta 1 binding protein 1)

Gene list: GAMT
guanidinoacetate N-methyltransferase. The protein encoded by this gene is a methyltransferase that converts guanidoacetate to creatine, using S-adenosylmethionine as the methyl donor. Defects in this gene have been implicated in neurologic syndromes and muscular hypotonia, probably due to creatine deficiency and accumulation of guanidinoacetate in the brain of affected individuals. Two transcript variants encoding different isoforms have been described for this gene. Pseudogenes of this gene are found on chromosomes 2 and 13. [provided by RefSeq, Feb 2012] (NCBI Entrez Gene Database, 2593)
